Organism: Homo sapiens
Source: Harmonizome dataset LINCS L1000 CMAP Signatures of Differentially Expressed Genes for Small Molecules
Set type: small molecule perturbation
Association: gene-small molecule associations by differential expression of gene following small molecule perturbation
Measurement: gene expression by L1000 assay

Increased expression (48):
1060P11.3 AGT AGTR1 BEX1 CDH1 CDKN1C DHRS7 DNAJC10 EIF2S3 GALC GBE1 GDF15 H1-2 H2BC21 H2BC4 HCP5 HHEX HTATIP2 IGFBP1 LTF LXN LYZ MBTPS1 MMP7 MT1E
MT1G MT1H MT1X MT2A NEDD9 OAT PHYH PLIN2 POSTN PRAME PSMB8 PTX3 QPCT RIOK3 RTN1 SERPINA3 SPTBN1 SRGN STIMATE STOM TNFSF10 TSPYL5 VLDLR

Decreased expression (37):
KIF14, CHIC2, PLBD1, CDA, CBX1, CPE, PLXNB2, TPBG, PMM2, PGAM1, MAL, MAFB, ALDH3B2, SEMA3C, ICAM3, SPINK1, DICER1, SPON1, DHRS2, CTSZ, HELLS, FLRT2, CCDC86, AKR1C1, KRT17,
AKR1C2, FGFBP1, EIF5, EGFR, SPINK5, CAPN1, HMGCS2, SLC38A1, ID3, S100A9, TFAP2B, COL5A1

Gene set: BRD-K64857848_XMD-885_MCF7_24_h_3.33_um
